Organism: Homo sapiens
Source: Enrichr library LINCS L1000 Chem Pert
Set type: genes differentially expressed after treatment with a drug or compound
Resource: https://clue.io/

Up-regulated or higher (69):
- MARS1 (methionyl-tRNA synthetase 1)
- AAK1 (AP2 associated kinase 1)
- GNAI2 (G protein subunit alpha i2)
- BMP10 (bone morphogenetic protein 10)
- DDX31 (DEAD-box helicase 31)
- BAG3 (BAG cochaperone 3)
- TBC1D1 (TBC1 domain family member 1)
- ZNF83 (zinc finger protein 83)
- ATP6V0A2 (ATPase H+ transporting V0 subunit a2)
- KIR3DL1 (killer cell immunoglobulin like receptor, three Ig domains and long cytoplasmic tail 1)
- FJX1 (four-jointed box kinase 1)
- DLEC1 (DLEC1 cilia and flagella associated protein)
- TAF6 (TATA-box binding protein associated factor 6)
- CFAP68 (cilia and flagella associated protein 68)
- CYLD (CYLD lysine 63 deubiquitinase)
- DCAF11 (DDB1 and CUL4 associated factor 11)
- ATP6V0A1 (ATPase H+ transporting V0 subunit a1)
- NRXN3 (neurexin 3)
- ANXA2P1 (annexin A2 pseudogene 1)
- CCNB1 (cyclin B1)
- HMOX1 (heme oxygenase 1)
- BDH2 (3-hydroxybutyrate dehydrogenase 2)
- PWP1 (PWP1 homolog, endonuclein)
- C1orf35 (chromosome 1 open reading frame 35)
- ATRX (ATRX chromatin remodeler)
- PRAMEF11 (PRAME family member 11)
- PTMA (prothymosin alpha)
- DNMT1 (DNA methyltransferase 1)
- ERG (ETS transcription factor ERG)
- APBA1 (amyloid beta precursor protein binding family A member 1)
- LDLRAP1 (low density lipoprotein receptor adaptor protein 1)
- NR0B2 (nuclear receptor subfamily 0 group B member 2)
- HSPA1L (heat shock protein family A (Hsp70) member 1 like)
- KAT8 (lysine acetyltransferase 8)
- KRIT1 (KRIT1 ankyrin repeat containing)
- NPAS1 (neuronal PAS domain protein 1)
- DMWD (DM1 locus, WD repeat containing)
- PRPF18 (pre-mRNA processing factor 18)
- ATAD2 (ATPase family AAA domain containing 2)
- EPOR (erythropoietin receptor)
- PARD3 (par-3 family cell polarity regulator)
- ITGB4 (integrin subunit beta 4)
- NR4A2 (nuclear receptor subfamily 4 group A member 2)
- BMAL1 (basic helix-loop-helix ARNT like 1)
- ATP6V1C1 (ATPase H+ transporting V1 subunit C1)
- NPAS2 (neuronal PAS domain protein 2)
- CXCR5 (C-X-C motif chemokine receptor 5)
- COL4A3 (collagen type IV alpha 3 chain)
- HSD17B10 (hydroxysteroid 17-beta dehydrogenase 10)
- LDAH (lipid droplet associated hydrolase)
- GTF2H2B (general transcription factor IIH subunit 2B (pseudogene))
- GRIN1 (glutamate ionotropic receptor NMDA type subunit 1)
- LOC145678
- KAZALD1 (Kazal type serine peptidase inhibitor domain 1)
- ZNF148 (zinc finger protein 148)
- DNTTIP2 (deoxynucleotidyltransferase terminal interacting protein 2)
- SLC14A2 (solute carrier family 14 member 2)
- CUL4B (cullin 4B)
- PCLAF (PCNA clamp associated factor)
- CYP51A1 (cytochrome P450 family 51 subfamily A member 1)
- CYP2E1 (cytochrome P450 family 2 subfamily E member 1)
- CTSL (cathepsin L)
- EIF4B (eukaryotic translation initiation factor 4B)
- ALDH3A2 (aldehyde dehydrogenase 3 family member A2)
- CLCNKB (chloride voltage-gated channel Kb)
- NSUN6 (NOP2/Sun RNA methyltransferase 6)
- NR0B1 (nuclear receptor subfamily 0 group B member 1)
- BRD3OS (BRD3 opposite strand)
- STX1A (syntaxin 1A)

Down-regulated or lower (43):
- ACSBG1 (acyl-CoA synthetase bubblegum family member 1)
- ACTB (actin beta)
- ADGRB1 (adhesion G protein-coupled receptor B1)
- ADRA1A (adrenoceptor alpha 1A)
- AQP1 (aquaporin 1 (Colton blood group))
- ARHGAP25 (Rho GTPase activating protein 25)
- ARID3B (AT-rich interaction domain 3B)
- ASIC2 (acid sensing ion channel subunit 2)
- ATG12 (autophagy related 12)
- ATG3 (autophagy related 3)
- ATXN7L1 (ataxin 7 like 1)
- BAHD1 (bromo adjacent homology domain containing 1)
- BGN (biglycan)
- BNC2 (basonuclin zinc finger protein 2)
- CAPRIN1 (cell cycle associated protein 1)
- CD320 (CD320 molecule)
- CD55 (CD55 molecule (Cromer blood group))
- CD81 (CD81 molecule)
- CDK1 (cyclin dependent kinase 1)
- CLN3 (CLN3 lysosomal/endosomal transmembrane protein, battenin)
- CNNM3 (cyclin and CBS domain divalent metal cation transport mediator 3)
- DFFB (DNA fragmentation factor subunit beta)
- DOCK1 (dedicator of cytokinesis 1)
- DR1 (down-regulator of transcription 1)
- DSCR4 (Down syndrome critical region 4)
- EPS15 (epidermal growth factor receptor pathway substrate 15)
- FAM149B1 (family with sequence similarity 149 member B1)
- FOXJ3 (forkhead box J3)
- H2BC11 (H2B clustered histone 11)
- HAX1 (HCLS1 associated protein X-1)
- HBB (hemoglobin subunit beta)
- HCG4 (HLA complex group 4)
- IFNA2 (interferon alpha 2)
- IL13RA1 (interleukin 13 receptor subunit alpha 1)
- LDB3 (LIM domain binding 3)
- LMO4 (LIM domain only 4)
- MTNAP1 (mitochondrial nucleoid associated protein 1)
- NMT1 (N-myristoyltransferase 1)
- NTRK2 (neurotrophic receptor tyrosine kinase 2)
- PLK1 (polo like kinase 1)
- PPIL2 (peptidylprolyl isomerase like 2)
- PSEN1 (presenilin 1)
- RAB11FIP2 (RAB11 family interacting protein 2)

Gene list: CPC010 HEPG2 6H-cortisone-10.0
